GSE138252 NoAtrialFib-AtrialFib Hs LAtrium
Homo sapiens, Enrichr library Diabetes Perturbations GEO 2022

Study: GSE138252
Set type: genes differentially expressed in disease samples or models against controls
Resource: https://appyters.maayanlab.cloud/#/Gene_Expression_T2D_Signatures

Up-regulated or higher (204):
NMRK2, SREBF1, STAB1, LMTK1, CXCL12, CD53, S100A9, NFATC4, TEX101, CASQ1, RYR1, ADAM11, CDCA2, FCN3, COL5A3, NDUFC2-KCTD14, AIF1L, GRXCR2, F13A1, SRXN1, RAB33A, NPY4R, CPLX3, CSF2RB, ITM2A,
CIDEA, SPI1, RAMP1, HSPA6, CEBPA, CNN1, TAGLN, APOD, PLEK, ANKRD23, SMTNL2, APLNR, DHRS7C, CFAP45, SIGLEC1, CHAD, ENDOG, LMAN1L, LGR6, CCR1, JAG2, TMEM37, MPND, CD14, APBB1IP,
TBC1D3D, THRSP, GSTM5, TPPP3, AQP4, HIGD1B, S100A8, GNA15, ALOX5, ADORA2A, ASB2, SYNM, HCK, WDR46, TCF19, HR, AIP, NPAS4, ARHGAP4, RASGRP2, VIT, CX3CR1, VTN, MT3, TOP2A,
VSIG4, CEL, TVP23C-CDRT4, SLC22A3, ASB10, CRIP1, FCGBP, SNCG, COX7A1, LMOD1, NGFR, CLSTN3, GJD2, ADIRF, PIK3R6, ITGAM, VWA1, SAA1, HIC1, NCF4, DOK2, CILP, CABLES1, GPR17, TBX2,
TBC1D3K, C1QA, LMNB1, BRSK2, SCARA5, PTGES3L-AARSD1, CRLF1, TMEM35B, FLNC, C1QC, TFPT, CNTFR, PLAU, PMF1-BGLAP, NRARP, GFRA3, TRIM47, DACT1, IKBKE, FAM181A, TSPEAR, CD248, TRPM2, GRIK3, TAP2,
GATA5, LGALS12, MUSTN1, SH3KBP1, G0S2, TRERF1, PRR32, TNFRSF14, FABP4, FASN, SERPINA5, C1QB, TMEM54, NRROS, MKI67, IGFBP5, HLA-DMB, MYL3, TRAPPC6A, LRGUK, STMN2, CYYR1, HOXA4, MUC3A, TICAM2,
PLIN1, BCAN, PDLIM7, LRP1B, RIMBP3C, RASD2, CKM, VAMP8, AIF1, CXCL14, LRRC14B, MYL4, MYOC, GAS2L2, MEOX1, IL10RA, PTGFR, MYBPHL, HLA-DRB3, SOX10, MEGF6, PGAM2, RNASE1, FAIM2, GEM,
KCND1, TCAP, LRRC32, MMP15, CDA, CKMT1A, INAFM1, CACNA1E, ASIC1, GPA33, S100A4, IGFBP6, SHOX2, MYL2, SERTAD4, UCP2, COXFA4L2, C4B_2, PNMA3, MYL7, SHISA4, HOXA3, ATP6V1E2, ANGPTL8, DTX4,
RASL12, PDGFRB, ACTA1, FZD2
